# Methylnaltrexone

Organism: Homo sapiens
Source: Enrichr library LINCS L1000 Chem Pert Consensus Sigs
Set type: genes differentially expressed after treatment with a drug or compound
Resource: https://maayanlab.cloud/sigcom-lincs/#/Download

Up-regulated or higher (243):
GNG11, TNFRSF21, AXIN1, PITPNC1, A2M, PRAME, DUT, PCLAF, TSPAN12, KLK3, TGFBR2, KMT5B, CXCL10, NEDD4L, RDH11, SMS, PLA2G4A, MICALL2, AMPD2, F5, ARG2, BEX3, RNF128, NR2F2, ARNT2,
CD74, UBE2E3, ACSL3, DROSHA, CKB, RACGAP1, STEAP1, GLB1L2, CXCL13, GOLM1, RSRP1, PLOD2, TGM2, SNX11, NMU, CALD1, TGFBI, TBL1X, MSLN, ARHGEF40, GPNMB, HLA-DPA1, FURIN, SLC38A2, TAP1,
NDC80, PPP3CA, GCAT, FAM13A, RNF144A, SLC6A15, NET1, CXCL11, CD46, PNN, VEGFC, UROD, SOCS1, SNAP25, PIEZO1, IFI16, CANT1, SPEN, SOX9, IFT25, ANPEP, TBC1D4, AKR7A2, LPIN2, P4HTM,
SYBU, PLA2G12A, CCDC86, AAMDC, SHC1, SMTN, ALDH1A2, ZCCHC24, SUCO, DVL1, CLNS1A, ZMIZ2, NMI, IRS2, FKBP4, SLC37A4, LUC7L3, ACSM3, LIMA1, WIPF1, TOX3, IQCE, FABP1, MLLT11, PCNA,
PDLIM4, NACC2, FAXDC2, LIMK2, PRG2, FGFR2, SCG5, NCAM1, SH3BGRL, CXCL9, LMO2, TGFA, KLK2, RNF43, SMAD1, ZNF623, LTBP3, PRKCA, NME4, MYO1D, FRAT2, PLAAT4, PRKAR1A, CEP68, ZNF512B,
LMO3, EXOSC4, SORL1, POMZP3, SERPINE2, SPP1, GATA2, STK39, PDCD4, PHB2, CD40, BAZ2B, CAMK2N1, ZFP36L1, LUM, CDC42EP3, WFDC2, LSM5, CCL19, EPHB2, IL13RA2, BCHE, PAK1IP1, RERE, PDGFC,
FAM111A, ADGRA3, VPS37C, SSBP2, MET, TYMS, ABCC4, FABP6, P2RY13, POLG2, CSAD, LIMCH1, HSPG2, TRAPPC3, RALB, ABAT, B4GALT3, CTBP2, BPHL, SAC3D1, MAF, PKP4, GBP1, KCNN2, NUSAP1,
DNAJA3, STAG2, NCKAP1, ZNF266, CIAO3, CHST2, NAV2, SVIL, TFPI2, KLHL21, RRS1, GREB1, COL15A1, SGK1, PPOX, PCP4, B4GALT5, NUP43, IGFBP5, EIF3L, JCHAIN, SOBP, PSRC1, MAPKAPK3, MNS1,
NFE2, LGALS2, DTL, SORBS2, DEGS1, C1RL, MEIS2, ZNF146, HDAC4, ZNF318, PRR15L, CYBRD1, FBXO5, DNAJC12, TNFSF10, DYNLT1, EDRF1, SMARCA1, NR3C1, HOXA10, TMEM177, MAGEA6, MANSC1, ITGA3, SRGN,
PDZRN3, TESC, NUMA1, NBEA, ACTN1, PAK1, IARS2, NKX3-1, ST18, ASRGL1, EIF5B, EXT1, ST6GAL1, SOCS5, GALNT3, HLA-DRA, SLC3A1, EPS8

Down-regulated or lower (248):
TAGLN, FGFBP1, FMO2, RNASE1, SERPINA5, FABP7, CES1, ALOX5AP, SLC7A5, S100A2, LYPD3, LY6D, MFAP5, CLEC3B, SPRY2, TPM2, ECM1, ISG20, CD9, TPM4, PTPRZ1, RHOH, TNNC1, P3H2, TEX10,
ACAA2, CLU, TRIM16, MNAT1, DUSP5, LIN28A, CRISP3, G0S2, SPRR2B, TNNT1, S100A14, DSG1, PFKFB3, RBBP4, TTN, EEF1A2, KLF4, SERPINB2, COL5A2, CTSZ, SLC2A3, CRIP1, LPL, IDE, S100P,
TCN1, PLP1, CFD, HOPX, ADAT1, HSPA2, S100A7, CRABP1, SPINK5, THBS1, E2F2, GPM6B, ANOS1, AQP3, PNMA2, EMP1, PROM1, TNFAIP3, EIF1AY, RASGRP1, SERPINB4, CYBA, ANXA2, SERPINB5, GJA1,
PCSK5, IFITM2, GPR183, CA4, EIF2S3, ATF3, CSRP2, FLG, ENTPD3, KLF2, CRABP2, KDM5D, GLUL, FBP1, DDX3Y, OPHN1, ACTA2, IMPA2, SERPINA1, LITAF, NUTF2, CCN2, SDC1, AMIGO2, DACT1,
DKK1, LCE2B, KRT6A, HSPB8, ADM, KRT1, AOC1, RABAC1, DMAC2L, SLC16A2, SPINK1, SLC16A6, KLF9, BLNK, KRT2, TSC22D3, PHLDA1, AOX1, CD36, IL7R, MYL2, SIK1, SPRR3, CYP26A1, PDE4DIP,
BAALC, ZNF264, TPBG, TSPAN3, S100A10, CA3, ACTB, PKIG, PFKL, TM4SF1, BAX, NES, SPRR1A, MMP19, S100A8, MAP1LC3B, COX7A1, IFI27, DPYSL2, F13A1, CST1, SLN, CDH11, SRPX2, THBD,
KRT23, PTX3, IKZF1, EZR, ERP44, ANXA6, SCNN1B, GAS1, INHBA, FBN2, CRYAB, NHERF1, KRT16, TSPAN31, ACTG2, TYRP1, P2RX4, NAMPT, ATP6V1G1, TCTN2, RBP4, LYVE1, PAPSS2, NPR3, NTRK2,
DHRS2, SCGB2A2, TPD52, ACTC1, ACLY, CAST, KRT14, TWIST1, SPRR1B, DSP, SLPI, ADIRF, CD14, KRT5, TFPI, CD163, CHST15, CYB5A, CXCL14, IFITM3, RCAN1, SH3GL3, EREG, BSG, LAMP5,
CXCL2, KRT6B, SH3BGR, LYPLA1, DNAJB6, ACTA1, KRT19, DUSP1, PDGFRL, SPRY4, EFHD1, HMOX1, FAM107A, GATM, FABP4, KLF6, AKR1B10, CRCT1, ABHD17B, IVL, PODXL, CALML3, CD99, RAB11FIP1, AK1,
DSG3, ACTN2, RGCC, ACKR3, NPIPB3, CPM, DESI2, OLFML2A, PI3, PRMT1, CGRRF1, S100A9, ADH1B, PCSK6, RGS4, U2AF1, CYB5R2, YWHAZ, PLK2, KRT8, CALML5, BMP4, BMP2
